Organism: Homo sapiens
Source: Harmonizome dataset LINCS L1000 CMAP CRISPR Knockout Consensus Signatures
Set type: gene perturbation
Association: gene-gene associations by differential expression of gene A following perturbation of gene B
Measurement: gene expression by L1000 assay

Increased expression (250):
NUSAP1, G0S2, SLC25A13, ACKR3, CRISP3, LGR5, CEACAM6, S100A8, FGFR3, CAMP, NRN1, OLFM4, SERPINA1, RASGRP1, IGFBP5, AKR1C3, ARG1, ASPN, CEACAM8, SLC6A8, S100A12, DEFA4, MMP12, CEACAM1, CES1,
DLD, COL1A2, LYZ, ENO2, ATP2A3, CA2, LTF, BGN, S100A9, CSF2RB, FABP1, CHN2, CYP4F3, ADD3, COL6A3, ZNF423, IVNS1ABP, ANPEP, CAMK2N1, DMD, PAX6, MGAM, TMT1A, GREM1, CP,
AKR1C2, CCNA2, LCN2, IQGAP2, LOX, CAV1, ACD, TNC, PBLD, UCP2, KRT19, NRCAM, MGP, CPVL, AKR1C1, CEACAM5, TST, RPS6KA5, DMXL2, SRPK2, CLEC7A, NELL2, CXCL12, S100P, CLC,
DDIT4, IFRD2, C2CD5, SMC1A, CIAO3, COL6A1, PLIN2, RRM2, COG2, AUTS2, ABCC3, GALNT12, PIP5K1B, FMO3, KIAA0513, PCK2, CERK, BRCA1, LOXL1, SNAI2, GNA11, TIMP3, MCM7, DNAJC15, NHERF1,
SDC1, MET, SLC25A46, FBN1, POLR2D, COL15A1, AK4, P2RY13, ALDH2, CCDC85B, C5AR1, ACTN1, CARD10, DNASE1L3, SLC47A1, DLGAP5, SCGB1D2, CYP3A4, LY75, ALDOB, PRC1, PKM, RAD23B, CUX1, PSD3,
SREBF1, SCGB2A2, HCP5, LEF1, TADA2A, NEBL, VSNL1, AURKB, HMGCS2, TMEM47, H1-0, FCGR3B, PGAM1, HLA-DQA1, F2R, EGLN3, BTBD3, ZIC1, CALML4, CD2, ST18, THY1, GLUL, CHKB, WIPI1,
QKI, TFDP1, PDPK1, WWOX, MYBL1, IARS2, SLC7A1, ISYNA1, AQP9, FGR, DHDDS, PCP4, FCN1, BNIP3L, CYTIP, SLC6A14, WSB1, TYMS, ALOX5, GGH, SNX10, CAPN3, ANP32E, PAH, CXCL9,
PCK1, PURA, BCL11B, PI3, CCNB1, COL6A2, FERMT2, MINK1, SAMSN1, MSX1, LOXL2, VPS51, ABCG1, WARS1, KAZN, MMP9, DPY19L2P2, CHST2, STC2, NCAPD2, CBX3, CCP110, PLEKHA1, ANXA3, AHSG,
CDA, RBL2, IL18RAP, CD3E, SDC2, ITGA6, BCAS3, HNRNPH3, CTDSPL, PBX1, ADAMDEC1, MDFIC, YKT6, NREP, SNCAIP, DHFR, BIRC5, IDH2, TP53, BPI, MEPCE, ADCY1, BCL2A1, CADM1, MTTP,
HILPDA, ATF5, CD44, TAX1BP3, CASP10, POLE, PRDX2, NR2F6, NTS, NIPSNAP2, MYO1D, FANCI, MSH2, DGKA, MFAP5, CAV2, CYFIP2, BLNK, ZEB1, WNT5B, RORA, IGSF6, MLXIP, CROCCP2, AARS1

Decreased expression (250):
HOPX, TENT5A, HSPA1A, HMGCS1, TM4SF1, SERPINA3, EIF1AY, CYB5A, CYP4B1, TCTA, HSPB8, PGC, HMOX1, ISG15, SERPINB2, E2F2, DHRS7, MSMB, NEU1, SPRED2, KDM5D, DDX3Y, MX1, NKX2-1, USP6NL,
LAT2, GADD45A, RNASE1, MALL, PTPRE, QSOX1, FOXO1, PTN, APOD, SFTPB, BPIFA1, TRIM22, AREG, S100A4, KCTD12, GSTP1, VGLL4, TXNDC9, SLC34A2, IFI27, SLC30A1, KHDRBS3, SCGB1A1, OLFML3, SYNM,
GULP1, CALCA, ADAM10, MATN2, SFTPC, CALR, APLP2, KRT14, PLA2G2A, ADIRF, TNFRSF10B, NPC2, ME3, HSPA5, GPD1L, ISG20, TIMP1, ZNF532, OXTR, SOCS2, TIPARP, UBE2L6, IL18, IFI44L, LGALS1,
ANKRD10, MIA, STK26, SFTPA2, KBTBD11, SLC75A1, COCH, CTSE, LYPD1, NOL3, HSPA8, HEATR1, JPT1, RCAN1, FGF13, TXNL1, NT5E, TAGLN2, MBOAT7, JMJD1C, MAP4K4, GDF15, PMAIP1, EGR3, ANXA2P2,
GPRC5A, SLC39A8, BST2, MEF2C, LY96, RPL36, KLK11, DDX11, PRDX1, CDC123, PRDX4, VAMP8, SPON1, NXT2, GATA6, HSPB1, ARHGEF3, DUSP5, IFIT3, LCP1, WEE1, RGS2, TMED3, TM9SF3, H2BC5,
DCHS1, CD320, H2BC12, SSR4, UBB, IFI6, UFM1, DNAJA1, TEX10, PDIA6, ZBTB43, DNAJB1, MYDGF, ANXA2, FLRT3, JMJD6, LDOC1, ALOX15B, SERPINB8, AQP3, EGR1, SLITRK5, SCRG1, PPP1R15A, CRYAB,
RABAC1, IFIT2, DRAM1, SPINK2, FN1, MYO6, UBE3C, FLT3, CH25H, CD63, IL1RAP, SWAP70, IER5, MMP16, KLK2, TGM2, ACTB, PLD3, GSTA4, PRSS23, CREG1, SEZ6L2, PRSS8, KANK1, YTHDF1,
CCNG2, KLK3, TNFRSF21, STAT6, ARMCX2, TMEM59, HSPA6, CRELD2, SUCO, RPS17, NKG7, SLC35F2, ABCA8, LGALS3BP, DNAJC12, MGAT2, HIPK3, ATP6V0E1, RAP2B, ADCY7, IRS2, LEPROT, PELI1, ZCCHC2, SPAG16,
OLFML2A, EPHX3, PLK1, MX2, MEX3C, PDE4D, HLA-F-AS1, ABHD4, GLB1L2, RAB11FIP2, GBP2, TBCB, PDIA4, KLK5, CAPNS1, COL16A1, RELB, DEPP1, ANKRD28, TBXT, FOLR1, SLC18A1, SGPL1, LY86, LPIN1,
ADAM17, IRF7, PIGN, CRABP1, DKK4, TMPRSS2, TSC22D1, EDEM2, CD55, DDX42, TSLIG3A, KLF6, RTP4, EPHB3, STX4, RPS4Y1, CAPG, KRT7, RBFA, MCL1, PLXND1, HSP90AB1, PHLDA2, IP6K2, SIK1

Set: ITPKB
inositol-trisphosphate 3-kinase B. The protein encoded by this protein regulates inositol phosphate metabolism by phosphorylation of second messenger inositol 1,4,5-trisphosphate to Ins(1,3,4,5)P4. The activity of this encoded protein is responsible for regulating the levels of a large number of inositol polyphosphates that are important in cellular signaling. Both calcium/calmodulin and protein phosphorylation mechanisms control its activity. [provided by RefSeq, Jul 2008] (NCBI Entrez Gene Database, 3707)
Link: https://ncbi.nlm.nih.gov/gene/3707
